# IKBKE knockdown 96h HT29

Organism: Homo sapiens
Source: Enrichr library L1000 Kinase and GPCR Perturbations
Set type: genes differentially expressed after knockdown, knockout, mutation or overexpression of the named gene
Resource: https://clue.io/

Up-regulated or higher (300):
KIF24, OTOR, SPO11, RASSF2, KLHL18, CSN2, USP32, DRD4, PDPR, CDH9, SLC2A11, LDLR, OR1E1, CCDC121, FGF22, ADAM22, OR12D3, INVS, SYCE1L, UBFD1, PHF20, BBS9, TNFRSF4, FOXD2, FSHR,
EPS15L1, SEC14L1, TBX1, VENTXP1, PDGFB, GNRHR, H4C7, ATXN8OS, MAGEB3, KIAA0509, USP49, NPHP1, LOC100505960, RBMY2FP, ZNF674, TECTA, RAVER2, SLC19A4P, GP5, ATXN3, LOC1720, OR2W1, KCNJ4, ZNF41, GARNL3,
GNRH1, ABL2, PAX3, LCOR, ERC2-IT1, SLC49A3, DHRS12, BTN1A1, GPR3, MRTFA, C5AR2, WRN, FSCN2, CDKL5, PQBP1, MED17, KRT35, GPR135, ZSCAN32, SLC2A4, SIRT4, XCR1, NPVF, IL23A, TAS2R7,
GAGE1, RBP3, MCHR1, TPT1, AVPR1A, GLI2, HCRT, HIF1AN, DNAH2, AGBL3, CDK19, MPIG6B, SPATA31F2P, SLC9A3, PDX1, OR10H2, OR11A1, NRDE2, AGO4, MTMR3, CNNM2, H2BC13, ADGRV1, MYLK3, HLA-C,
ATP8B3, PCDH11Y, MAU2, OR7E87P, LOC57399, NAG18, MAGEC3, GPATCH2L, NGF, ZNF492, QPCTL, PTPN12, ATN1, SMIM14, OR6A2, CBLB, MAGIX, SPATA6L, CRHR2, TP53BP2, IFNA16, H3C12, MEF2D, RFX1, CCDC144A,
MTMR7, CDC14A, UBQLN3, MROH9, FIG4, TSKS, CERNA1, B3GALT1, CDC40, OR7A17, VPS50, ULK4, SLIT1, PI4K2A, DRD3, ZNF391, COL19A1, FAM86C1P, KIF25-AS1, PIWIL2, MED14, EDA, TWNK, KLHL21, TACR1,
IRF4, EXOC6B, ERF, CRYGB, NUDT7, TRPC5, PBOV1, DOCK9, TFE3, PCDHGA11, GABRQ, AKAP11, TLR4, PGK2, CFAP43, SLC25A30, ACR, ZNF80, MC5R, EPM2A, ZNF214, PRKN, CTAGE1, HYI, TAS2R16,
PRDM10, CNOT4, ART4, LINC00837, KPNA6, FBXO24, ASMT, SNX29P2, PAPOLG, CSNK1G1, RNF17, GCM2, CFAP68, NFKB2, HEYL, SLC4A10, TRMT44, GLRA3, ZNF205-AS1, NSUN7, DMAC2L, RPS6KA6, PIWIL1, ZPR1P1, RFX3,
TTTY2, VPS13C, DENND5B, FAM224A, SLCO1A2, ZNF440, MORC1, SP3P, RARS2, PCDHB17P, TXLNA, MLNR, CATR1, NOP14-AS1, HCG9, OMP, SPAM1, THAP9, BPY2, EMX1, METTL25B, PPARA, TSBP1, PPEF2, BPESC1,
KNL1, OR2F2, POU1F1, FOXD3, SPG11, HBP1, PLSCR2, F2RL2, ARHGEF15, BUB1, ASB4, HTR2C, GSC2, TTLL5, ST8SIA2, LOC100507284, EFNA2, POU3F3, GPR6, AP4E1, LINC01587, CPVL, VHL, B3GALT5, DVL2,
FRAS1, HRH4, DLX4, SIK2, FLJ11292, SPICE1, LRIT1, PAPOLB, PCDHGC3, OR2B2, ZNF764, CLCN3, LOC100130354, NR5A1, IFNA10, GRIK3, LATS1, LOC100127886, AMELX, MSL3, LOC257152, MGC13053, CLCA3P, HIVEP2, PNRC1,
TLL2, DMRT1, FGD1, NR2C2, ATXN3L, IMPG1, ABCD2, ELOA2, GLRA1, ASIC3, AGAP2, STAMBPL1, PVT1, OR2J2, LOC729164, H6PD, KIR2DS4, COLQ, DMC1, SLC9A7, TUBG2, RBM12B, IL10RB, SOX4, ZSCAN18

Down-regulated or lower (300):
SENP5, KRT84, TBC1D2B, EXOG, GPAA1, PBX2, MUC8, HAP1, MYL10, PYHIN1, ZSCAN5A, PARP4, ETV3, LPAL2, TAS2R4, CROCC, P2RX3, IGHG1, C2orf72, ZBP1, DDX28, RPS15A, PUS7L, VAPB, SLC9A8,
RUNX1, ASB6, NSL1, INO80D, ADAMTS13, RBM17, SH3BP1, GPSM3, CHMP4A, ADAM20, TOE1, KCNC2, DDAH1, EPB41L4A, ABCG4, CPLX2, CIZ1, KRT19P2, OSM, ARL2BP, ETFB, SF3B3, HGC6.3, TRMU, DENND2D,
BAZ1B, DIO3, RPL23A, RPL30, KCNA4, HTR5A, ROS1, STIM1, HS3ST3B1, ZMYND11, EFR3B, SCMH1, AKAP1, PLCB2, CACNA2D1, NCOR2, SHH, OTUD7B, NCKAP1L, CYP1A2, FAM193B, WNT7A, SLC19A1, ZNF460, BICC1,
NGDN, LOC100129648, MTERF1, ALS2CL, NPFF, GNA11, PUS7, DHX38, LOC400084, C1orf159, SPIN1, SLC11A2, NUP93, NUP85, TRAP1, TYW1, LINC00115, IKBKG, SGK2, ASMTL-AS1, DLX6, TBX6, UBE3A, SCNN1G, TMCO1,
IL17RC, CYLD, MRPS12, RDH8, PRELP, POU6F1, DSCC1, TNR, PARP1, DCAKD, FAM89B, IQSEC2, ESPN, KCNH4, UTP14A, OR1F2P, FUT5, CYP26B1, TIMM44, DLGAP2, THUMPD2, LOC100131825, RPL32, CA5A, ACVR2A,
IFNA6, RAX, BTBD7, NUP188, CMKLR1, POLR3B, PALS2, TMEM62, HAND2, CNGB3, SLC5A6, NTN3, GMEB2, WDR55, MTHFR, SLC18A3, SCLY, JRK, HYDIN, SNRNP25, CYP2B6, SH2D4A, C1orf35, GRIN2C, GPR32,
OPRM1, IL21, CD40LG, OGFOD2, RHEB, KIF25, RETN, EEF1A1, PIK3C2G, PTK2, ANK1, GPR107, KCNC3, SYT2, GLP1R, GTF2A1, CRACDL, LOC100506571, KCNJ9, LMAN2, DOLPP1, RPL7A, POM121L9P, SHBG, PRKAR1B,
ARR3, HCN2, NEUROD4, SCAND2P, LAMTOR2, NSD1, RPS6, HEBP1, STUB1, TRADD, DYRK1A, RPS12, CNPY2, MAN1A2, ZNF142, ACTG1, RPL17, ATP2B3, RPS18, CXCR6, PPIA, TMEM147, C14ORF56, PARVB, LAMA1,
HOXA6, PRDM16, STK25, TTC21B, DFFB, LOC80054, FOXL1, TONSL, REST, LYL1, OR7C1, NPAS2, KCNJ14, FCN2, MRPS2, IKBKE, RHO, MTARC1, FBXW10B, KLHL1, WNT8B, ZNF280B, GTF2H4, ARHGAP1, PIK3C3,
NACA, ELP6, HAUS7, SEMA4F, LOC79999, TMEM106C, PHF2, OR52A1, HSPA8, ZP2, NPY2R, GRIK5, TBC1D29P, ATF7IP, RPS3A, SLC52A1, FOXA2, BCO1, TUB, USP19, DNAJC13, PSMD5, SETD4, FLJ20712, AK2,
RHBG, LOC100131510, HOXB3, KIF5C, NCF1C, SMAD6, NEU2, ZNF614, CPNE7, TRIM14, SERPINA10, RPL9, SNCB, ARMC7, ELOVL6, LOC100507009, LGALS8, HNF1A, RAD54B, PRDM8, CFL1, CDX4, UBAC1, SRRT, LRRC14,
ITPK1, LCAT, VSX1, LOC145678, TTC12, MAGEA8, CHRNA4, RNF8, LRFN4, FANCA, EXTL1, OR12D2, AP4S1, ABO, RPS23, RPL41, EIF2B5, ZNF696, EML3, EXT2, KCND3, CANT1, EXOC7, CASC3, RAB27B
